# GSE169155_1_v_2_acetaminophen_mouse

Organism: Mus musculus (genes given as human orthologs)
Source: Harmonizome dataset RummaGEO Drug Perturbation Signatures
Set type: drug perturbation
Association: gene-drug perturbation associations by differential expression of gene following drug perturbation
Measurement: gene expression by RNA-seq

wildtype id saline strain c57bl/6 sex male intraperitoneal injection liver group chronic vs alkbh8def id saline strain c57bl/6 sex male intraperitoneal injection liver group chronic (RummaGEO, )

Increased expression (21):
ACACB ARHGEF37 CCDC8 ELOVL5 FGF7 GLP2R HDAC10 HMGCS1 IDI1 KCNMB2 MCF2L MPG MVD MYH7B PALD1 PLEKHM3 RDH11 SAMD15 SC5D SUPT20H TEX38

Decreased expression (13):
- DEPTOR (DEP domain containing MTOR interacting protein)
- GJB6 (gap junction protein beta 6)
- HSD17B10 (hydroxysteroid 17-beta dehydrogenase 10)
- IZUMO1 (izumo sperm-oocyte fusion 1)
- KCNT1 (potassium sodium-activated channel subfamily T member 1)
- KCTD4 (potassium channel tetramerization domain containing 4)
- LDHB (lactate dehydrogenase B)
- LRRC66 (leucine rich repeat containing 66)
- PNOC (prepronociceptin)
- PRCD (photoreceptor disc component)
- SCGB3A1 (secretoglobin family 3A member 1)
- SUDS3 (SIN3A corepressor complex component SDS3)
- TOMT (transmembrane O-methyltransferase)

Study: GSE169155
Link: https://rummageo.com/term-search?q=GSE169155
